Organism: Homo sapiens
Source: Enrichr library LINCS L1000 Chem Pert
Set type: genes differentially expressed after treatment with a drug or compound
Resource: https://clue.io/

Up-regulated or higher (112):
AAMDC, AASS, ABCA4, ABI2, ADCY2, ADCYAP1, ADH5, AK2, AKIRIN2-AS1, AKR1A1, APOOL, ARID1A, ATP6V0A1, BAX, BIRC2, C2CD5, C5, CACNA1D, CARMIL1, CBLL1, CCL25, CD44, CDH3, CDH4, CDK10,
CELA2A, CEP72, CEP76, CFH, CIB2, CIZ1, CLTA, COL1A1, COPZ2, CPD, CR2, CRBN, CRTC1, DDX52, DHRS12, DICER1, DMTN, DR1, DTL, DTNA, EDA, EPOR, EPS8L1, EZH1, FBXL12,
FBXW10B, FGFR3, FUS, GLP2R, GLUL, GNAI3, GPR107, GTF2H3, GUCY1B1, GULP1, HACD3, HADH, HAUS5, HAVCR1, HDGFL3, HEMK1, HES1, HIGD1B, HIGD2A, HLF, HMBS, HNF4G, HOMER2, HSP90B1, HSPH1,
HUS1, IGHM, IRS4, ITGA4, JUN, KCNK10, KIAA0753, KIRREL1, KRT5, LAP3, MAIP1, MAP4K5, MELK, MTMR7, NKAPD1, NOS3, NOTCH1, NRG1, PAX4, PHGDH, PKP3, PLCE1, PSMA2, PTK2B, PTN,
REG1CP, SLC5A6, SORBS3, STIMATE, TAF1A, TBC1D1, TLCD3A, TNK2, TRAP1, TRIM13, UTP14A, ZNF586

Down-regulated or lower (84):
AAK1 AASDHPPT ABCD2 ABCG1 ABHD2 ACAT1 ADCK2 ALDOA AOAH AP1S2 BLMH BLNK BLOC1S1 BLVRA BNIP3L C2 C22orf31 CACNA1I CACNB1 CALU CCDC28B CCL5 CCN2 CCNT2 CCT3
CD82 CEP135 CHD3 CHL1 CHN2 CHRNE CHST3 CLEC7A CLN5 CLPTM1 CREBBP CSTF1 DAP DAXX DEK DNAJB12 DPP6 EDNRB EGFR EIF5A ELP5 EXOSC2 FAM13A FERMT2 FGFR2
FUBP1 GGA1 GGTLC2 GP1BA GRIA3 GTF2E2 HAND2 HCN2 HESX1 HS3ST1 ICAM1 IFT74 IPO9 KIAA0509 LBR LINC00652 LIPA LPGAT1 LRRC15 LYRM1 MSH6 NOVA1 PCM1 PPAT RPL18
RPN1 RXYLT1 SESN1 STAT5B TAT TMCO1 TP53BP1 TSPAN4 XBP1

Gene list: CPC006 A549 6H-mw-ras12-10.0
